Gene set: Pentamidine (isethionate)_RPMI-7951
Species: Homo sapiens
Database: Harmonizome dataset Tahoe Therapeutics Tahoe 100M Perturbation Atlas
Description: Pentamidine (isethionate) perturbation in RPMI-7951 cell line (Tahoe Therapeutics)
Set type: drug perturbation
Association: gene-drug perturbation associations by differential expression of gene following drug perturbation
Measurement: gene expression by RNA-seq

Increased expression (100):
- HSP90AB1 (heat shock protein 90 alpha family class B member 1)
- HSP90B1 (heat shock protein 90 beta family member 1)
- B2M (beta-2-microglobulin)
- LDHA (lactate dehydrogenase A)
- ANGPTL4 (angiopoietin like 4)
- IFI6 (interferon alpha inducible protein 6)
- AKAP12 (A-kinase anchoring protein 12)
- PPP1R15A (protein phosphatase 1 regulatory subunit 15A)
- STC1 (stanniocalcin 1)
- RPS12 (ribosomal protein S12)
- MT2A (metallothionein 2A)
- HLA-E (major histocompatibility complex, class I, E)
- TPT1 (tumor protein, translationally-controlled 1)
- RPL35A (ribosomal protein L35a)
- HSP90AA1 (heat shock protein 90 alpha family class A member 1)
- RPL37A (ribosomal protein L37a)
- CDCP1 (CUB domain containing protein 1)
- EIF1 (eukaryotic translation initiation factor 1)
- RPS25 (ribosomal protein S25)
- GBE1 (1,4-alpha-glucan branching enzyme 1)
- RPS3 (ribosomal protein S3)
- EEF2 (eukaryotic translation elongation factor 2)
- RPL11 (ribosomal protein L11)
- IRF2BP2 (interferon regulatory factor 2 binding protein 2)
- RACK1 (receptor for activated C kinase 1)
- SERINC1 (serine incorporator 1)
- FAT1 (FAT atypical cadherin 1)
- RPS8 (ribosomal protein S8)
- IGFN1 (immunoglobulin like and fibronectin type III domain containing 1)
- RPL26 (ribosomal protein L26)
- RPL31 (ribosomal protein L31)
- AGPAT5 (1-acylglycerol-3-phosphate O-acyltransferase 5)
- ARL6IP1 (ARL6 interacting reticulophagy regulator 1)
- FGFR1 (fibroblast growth factor receptor 1)
- RPL36 (ribosomal protein L36)
- RSL1D1 (ribosomal L1 domain containing 1)
- NR6A1 (nuclear receptor subfamily 6 group A member 1)
- NAP1L1 (nucleosome assembly protein 1 like 1)
- TPM3 (tropomyosin 3)
- RPL10A (ribosomal protein L10a)
- PTPRF (protein tyrosine phosphatase receptor type F)
- RPS27 (ribosomal protein S27)
- RPS20 (ribosomal protein S20)
- NPM1 (nucleophosmin 1)
- HLA-A (major histocompatibility complex, class I, A)
- RPL3 (ribosomal protein L3)
- TRIM56 (tripartite motif containing 56)
- DCBLD2 (discoidin, CUB and LCCL domain containing 2)
- RPL13A (ribosomal protein L13a)
- RPL5 (ribosomal protein L5)
- ARRDC3 (arrestin domain containing 3)
- PPIG (peptidylprolyl isomerase G)
- EZR (ezrin)
- RPS19 (ribosomal protein S19)
- TSR1 (TSR1 ribosome maturation factor)
- BRD2 (bromodomain containing 2)
- RALGAPA2 (Ral GTPase activating protein catalytic subunit alpha 2)
- RPS24 (ribosomal protein S24)
- CD55 (CD55 molecule (Cromer blood group))
- RPL37 (ribosomal protein L37)
- SLC39A11 (solute carrier family 39 member 11)
- HNRNPH1 (heterogeneous nuclear ribonucleoprotein H1)
- AXL (AXL receptor tyrosine kinase)
- TMSB4X (thymosin beta 4 X-linked)
- DDIT4 (DNA damage inducible transcript 4)
- SLC35F5 (solute carrier family 35 member F5)
- NRBP1 (nuclear receptor binding protein 1)
- DICER1 (dicer 1, ribonuclease III)
- LOC112694756 (uncharaterized LOC112694756)
- ITSN2 (intersectin 2)
- APPL1 (adaptor protein, phosphotyrosine interacting with PH domain and leucine zipper 1)
- PRELID2 (PRELI domain containing 2)
- HSPD1 (heat shock protein family D (Hsp60) member 1)
- SQSTM1 (sequestosome 1)
- RPS17 (ribosomal protein S17)
- SEPTIN10 (septin 10)
- TFPI2 (tissue factor pathway inhibitor 2)
- PMAIP1 (phorbol-12-myristate-13-acetate-induced protein 1)
- FAM107B (family with sequence similarity 107 member B)
- EFNA5 (ephrin A5)
- RPL15 (ribosomal protein L15)
- ESF1 (ESF1 nucleolar pre-rRNA processing protein)
- SDC4 (syndecan 4)
- RPS16 (ribosomal protein S16)
- EIF3I (eukaryotic translation initiation factor 3 subunit I)
- CAPZA2 (capping actin protein of muscle Z-line subunit alpha 2)
- ARFGEF3 (ARFGEF family member 3)
- CRYBG3 (crystallin beta-gamma domain containing 3)
- PLEC (plectin)
- ZNF160 (zinc finger protein 160)
- RPL27 (ribosomal protein L27)
- ZNF146 (zinc finger protein 146)
- ATP1B1 (ATPase Na+/K+ transporting subunit beta 1)
- BDP1 (BDP1 general transcription factor IIIB subunit)
- DNAJA1 (DnaJ heat shock protein family (Hsp40) member A1)
- NCOA1 (nuclear receptor coactivator 1)
- CIRSR (corepressor of RBPJ and splicing regulator)
- HDAC9 (histone deacetylase 9)
- RPL9 (ribosomal protein L9)
- MINDY2 (MINDY lysine 48 deubiquitinase 2)

Decreased expression (100):
FN1 COL1A1 FRMD4A COL1A2 CD44 PSD3 SPARC FNDC3B VIM GAPDH COL6A2 NRP1 TPM1 POTEF TMSB10 PALM2AKAP2 TNNC1 SERPINE1 COL7A1 COL6A1 GLIS3 CDH13 EXT1 ZBTB38 NDRG1
ZEB1 VEGFA TIMP3 CAPZB HLA-B NAV1 PDE4D LOXL2 RAB7A FMNL2 LPP PTPRG MCTP2 COL5A3 TNS3 DSCAM AGAP1 TGFB1 PFKFB4 PKM TRIO ITGB1 LRRFIP1 LRRFIP2 SETD5
HPCAL1 MKLN1 INHBA ACTN1 VCL ZBTB20 TMEM178B ATP13A3 MEF2A ASPH JARID2 TPM4 COL5A2 MSN DLG1 GRB10 COL4A1 PITPNC1 MAML2 SNAP25 FBXO11 ITGA1 FTH1 ZC3HAV1 RBM39
CALD1 LOC102724023 RUNX1 SSH1 SH3RF3 ROBO1 P4HB PTK2 HERC4 NAMPT ZMYND8 ANKRD28 YWHAZ CHST11 FNDC3A MACF1 NPAS2 RICTOR RIGI RRBP1 ARPC2 SLIT2 IQGAP1 HMGA2 PEAK1
